Set: bephenium hydroxynaphthoate-4668
Species: Homo sapiens
Database: Enrichr library Old CMAP
Set type: genes differentially expressed after treatment with a drug or compound
Resource: http://www.broadinstitute.org/cmap/

Up-regulated or higher (100):
- TONSL (tonsoku like, DNA repair protein)
- VWA5A (von Willebrand factor A domain containing 5A)
- LAMA2 (laminin subunit alpha 2)
- PTPRN2 (protein tyrosine phosphatase receptor type N2)
- H4C6 (H4 clustered histone 6)
- FLJ11292
- FUS (FUS DNA/RNA binding protein)
- IRX4 (iroquois homeobox 4)
- XAF1 (XIAP associated factor 1)
- LMNA (lamin A/C)
- IFNA14 (interferon alpha 14)
- SCN11A (sodium voltage-gated channel alpha subunit 11)
- COBL (cordon-bleu WH2 repeat protein)
- C1orf116 (chromosome 1 open reading frame 116)
- STX7 (syntaxin 7)
- CCDC40 (coiled-coil domain 40 molecular ruler complex subunit)
- LOC399491
- FBXL7 (F-box and leucine rich repeat protein 7)
- SOCS3 (suppressor of cytokine signaling 3)
- ABCA8 (ATP binding cassette subfamily A member 8)
- ZNF223 (zinc finger protein 223)
- ATP8A2 (ATPase phospholipid transporting 8A2)
- PRKCA (protein kinase C alpha)
- THRA (thyroid hormone receptor alpha)
- PCYT1A (phosphate cytidylyltransferase 1A, choline)
- TG (thyroglobulin)
- HHAT (hedgehog acyltransferase)
- MINDY2 (MINDY lysine 48 deubiquitinase 2)
- CDKL1 (cyclin dependent kinase like 1)
- RYR2 (ryanodine receptor 2)
- STAT6 (signal transducer and activator of transcription 6)
- ELP1 (elongator acetyltransferase complex subunit 1)
- PYY (peptide YY)
- KIFC3 (kinesin family member C3)
- HLA-DQA1 (major histocompatibility complex, class II, DQ alpha 1)
- EXO5 (exonuclease 5)
- KCNA6 (potassium voltage-gated channel subfamily A member 6)
- RNGTT (RNA guanylyltransferase and 5'-phosphatase)
- NEBL (nebulette)
- FGB (fibrinogen beta chain)
- PRB4 (proline rich protein BstNI subfamily 4)
- ETV1 (ETS variant transcription factor 1)
- PIP (prolactin induced protein)
- SLA (Src like adaptor)
- NRP1 (neuropilin 1)
- ARHGEF38 (Rho guanine nucleotide exchange factor 38)
- PRORP (protein only RNase P catalytic subunit)
- FCAR (Fc alpha receptor)
- FZD1 (frizzled class receptor 1)
- LOC100129503
- PRDM9 (PR/SET domain 9)
- OAS1 (2'-5'-oligoadenylate synthetase 1)
- CYP2C9 (cytochrome P450 family 2 subfamily C member 9)
- FGFR2 (fibroblast growth factor receptor 2)
- TBX2 (T-box transcription factor 2)
- MEGF6 (multiple EGF like domains 6)
- SIGLEC8 (sialic acid binding Ig like lectin 8)
- WT1 (WT1 transcription factor)
- NEURL1 (neuralized E3 ubiquitin protein ligase 1)
- ADGRB2 (adhesion G protein-coupled receptor B2)
- RAP2B (RAP2B, member of RAS oncogene family)
- CYP4F2 (cytochrome P450 family 4 subfamily F member 2)
- FASLG (Fas ligand)
- CST1 (cystatin SN)
- GUCA1B (guanylate cyclase activator 1B)
- FUT6 (fucosyltransferase 6)
- SRSF5 (serine and arginine rich splicing factor 5)
- HOOK1 (hook microtubule tethering protein 1)
- RGS12 (regulator of G protein signaling 12)
- ARL15 (ARF like GTPase 15)
- TFDP3 (transcription factor Dp family member 3)
- LAIR1 (leukocyte associated immunoglobulin like receptor 1)
- CD79B (CD79b molecule)
- FYB1 (FYN binding protein 1)
- FGFR1 (fibroblast growth factor receptor 1)
- TEX13A (testis expressed 13A)
- AIRE (autoimmune regulator)
- GNRH1 (gonadotropin releasing hormone 1)
- RFX2 (regulatory factor X2)
- PPP1R2C (PPP1R2 family member C)
- QTGAL (queuosine-tRNA galactosyltransferase)
- ZNF318 (zinc finger protein 318)
- RPL23AP32 (ribosomal protein L23a pseudogene 32)
- SLC39A9 (solute carrier family 39 member 9)
- N4BP2L2 (NEDD4 binding protein 2 like 2)
- SPTBN1 (spectrin beta, non-erythrocytic 1)
- LY6G6C (lymphocyte antigen 6 family member G6C)
- PDGFRA (platelet derived growth factor receptor alpha)
- PDE10A (phosphodiesterase 10A)
- CYP3A5 (cytochrome P450 family 3 subfamily A member 5)
- STOML1 (stomatin like 1)
- CEMP1 (cementum protein 1)
- AUTS2 (activator of transcription and developmental regulator AUTS2)
- FDPS (farnesyl diphosphate synthase)
- RERE (arginine-glutamic acid dipeptide repeats)
- COMMD4 (COMM domain containing 4)
- RASA3 (RAS p21 protein activator 3)
- RETREG1 (reticulophagy regulator 1)
- TRAF3IP3 (TRAF3 interacting protein 3)
- ZC2HC1C (zinc finger C2HC-type containing 1C)

Down-regulated or lower (100):
OSR2, TMEM209, PTBP2, CRY2, PPP4R3B, CCT6B, IL17RB, BDNF, TCTN2, GALNS, MRPL41, LAMC3, PLCD1, NOCT, FBXO31, CFAP45, SNHG3, POLR1G, NLGN1, CENPO, SLC4A8, OTUD3, MMACHC, FOXRED2, ZNF141,
PCDH12, OSMR, HOXA7, A4GALT, FRMPD1, SPATA1, TUT1, GID4, ZNF816, SLC68A1, SKI, KCNA5, HSD17B8, FHIP2B, ELMO3, PLEKHG6, EDN1, RIBC2, MFHAS1, PPP1R13B, RTL10, WDR25, C22orf46P, FAAP100, SPTBN2,
CLCN6, NFIX, CLCN5, METTL16, MCC, FKBP10, OR7E47P, HSPA1L, PACS1, CISH, PLCG2, PTPN18, GPR27, LOC100286972, NHERF1, CLCN2, PDE6B, FMO4, PADI1, KCNS3, LTC4S, NAG18, TXLNG, ZNF219, COL7A1,
HAMP, ARL14, ARHGAP45, SLC67A1, KIFC1, SIRT6, OCA2, TRPV6, PRB3, ZNF76, STEAP4, NAALAD2, SFT2D2, CLBA1, C1orf56, AMT, NDP, CD101, GLS2, UAP1L1, NPFFR1, MX1, SCGB2A2, SYNGR3, SUGCT
